Gene list: GSE162739_4_v_1_bap1_mouse
Species: Mus musculus (genes given as human orthologs)
Database: Harmonizome dataset RummaGEO Gene Perturbation Signatures
Description: wt ev ra mouse embryonic stem cells sample type vs bap1 ko sample type mesc (RummaGEO, )
Study: GSE162739
Link: https://rummageo.com/term-search?q=GSE162739
Set type: gene perturbation
Association: gene-gene perturbation associations by differential expression of genes across RNA-seq samples from NCBI GEO
Measurement: gene expression by RNA-seq

Increased expression (877):
A4GALT, ABCA1, ABCA7, ABCC5, ABCD3, ABI2, ABLIM1, ACKR3, ACSS1, ACTB, ACTG1, ADAM19, ADAM28, ADAMTS1, ADARB2, ADGRG1, ADGRG6, ADGRL3, ADHFE1, ADI1, ADIPOR2, AFF1, AGGF1, AGO2, AGPAT1,
AGTRAP, AHNAK, AHNAK2, AHSA1, AK1, AKAP12, ALDH3A1, ALDOA, ALG11, ALG13, ALG2, ALPL, AMT, ANKRD10, ANKRD52, ANLN, ANP32A, ANXA1, ANXA2, ANXA7, AOAH, AP2A1, AP2B1, APLP2, APOBEC3H,
APOE, APP, ARC, ARGLU1, ARHGAP17, ARHGAP21, ARHGAP23, ARHGDIA, ARHGEF18, ARID5B, ARL6IP1, ARMCX1, ARPC1B, ASH1L, ASS1, ATAD2, ATP2B1, ATP2B2, ATP5F1A, ATP5F1B, ATP5F1D, ATP5MC3, ATP6V0A1, ATP6V0C, ATP7B,
ATP8B2, B3GALT2, B3GNT5, BAIAP2, BARD1, BCAT1, BCOR, BDH2, BEX2, BICRAL, BLTP1, BMP4, BPNT1, BRCA1, BRIP1, BRPF3, BTBD3, BZW2, C11orf87, C12orf57, C22orf15, C3orf52, C5orf15, C5orf22, C8orf34,
CADM1, CANX, CARM1, CASK, CAST, CASTOR1, CBX5, CCAR2, CCDC138, CCDC141, CCDC8, CCDC85A, CCHCR1, CCND1, CCNT2, CCT3, CD109, CD164, CD24, CD38, CD55, CD63, CD9, CDC42EP2, CDC42EP4,
CDC42EP5, CDH13, CDH2, CDH3, CDH9, CDHR1, CDKN1B, CDO1, CDYL, CELF4, CERCAM, CERS2, CFL1, CFP, CHEK2, CHMP4C, CHRM4, CHST8, CIT, CKB, CKMT1B, CLCN6, CLCN7, CLDN4, CLVS2,
CNPY3, COBL, COMTD1, COPA, COX4I1, COX6A1, COX6B2, COX7B, CPLANE1, CPSF4L, CPT1A, CRIP1, CRKL, CRYBG1, CS, CSF3R, CSRP2, CTNND1, CTSA, CTSB, CTSE, CTXN3, CUTA, CXADR, CYP20A1,
DCAF13, DCTN2, DCUN1D3, DDAH2, DDB1, DDX23, DDX6, DECR2, DENND2B, DENND2C, DHTKD1, DHX37, DHX9, DIDO1, DIO3, DLC1, DLG5, DMTN, DNAH8, DNAJC6, DNALI1, DNM1L, DOCK1, DPP7, DPPA3,
DPYSL2, DPYSL3, DSCAM, DSG2, DST, DUT, DYNLL1, EDIL3, EDNRA, EEF1A1, EEF1G, EEF2, EEF2K, EIF4B, EIF4EBP2, ELAVL2, ELMO1, ELMO3, ELOVL7, EMC1, EMP1, ENOPH1, EP400, EPB41L4A, EPHA4,
EPHB4, EPHX2, EPPK1, ESRP1, ESRP2, ESRRB, ETV5, EXOC6B, EZR, F2RL1, FAABTP, FABP3, FAH, FAM177A1, FAM219B, FAM53B, FAT1, FBLIM1, FBRSL1, FBXL14, FBXO22, FBXO7, FGD1, FGF4, FGFBP1,
FHL1, FKBP5, FLNA, FLNB, FMN1, FN1, FNBP1, FOLH1, FOXN1, FREM2, FRRS1, FSCN1, FSTL1, FTH1, FUT9, FXYD1, FXYD6, FZD5, FZR1, G6PD, GABARAP, GABBR1, GAD1, GAPDH, GCK,
GCNT2, GDF3, GIGYF1, GIPC3, GJA4, GJB3, GJB4, GJB5, GJD3, GLB1, GLCCI1, GLI1, GLI2, GLIPR1, GLIS3, GLOD5, GNA15, GNAI2, GNAS, GNG3, GNL3L, GNPDA1, GNPTG, GPR107, GPRC5A,
GRIK3, GRN, GSK3B, GSS, GTF2A1, GUCY1A2, H1-4, H1-5, H2AC4, H3-3A, HCK, HDAC4, HELB, HES3, HEXA, HEXB, HHIP, HIP1, HK1, HMCES, HMGA1, HMGCR, HMGCS1, HNMT, HNRNPA2B1,
HNRNPA3, HS1BP3, HSD17B14, HSD3B7, HSF2, HSP90AB1, HSPB8, HSPBAP1, HSPG2, HTR1B, HUWE1, HYOU1, IARS1, IBTK, ICAM1, IGF2BP2, IGSF1, IGSF10, IGSF9B, IL2RA, IL6ST, IL7, ILDR1, INAVA, INHBE,
INO80D, IQGAP1, IRAK3, IRF9, JADE3, JAG1, JAKMIP1, JAM2, JPT2, JUP, KANK2, KAT6B, KAT7, KATNIP, KAZN, KCNH3, KCNH8, KCNK5, KCP, KDM3A, KDM5C, KDM6A, KDSR, KHDC4, KIF23,
KIF5A, KIT, KITLG, KLF2, KLF4, KLF8, KLHL11, KLHL13, KLHL33, KMT5C, LAMP2, LAP3, LAPTM5, LARP4, LDHB, LDLR, LENG9, LGR4, LIMA1, LMX1B, LNPEP, LRCH4, LRRC15, LRRC25, LRRC34,
LRRC58, LRRC8D, LRRN2, LTK, LXN, LY6E, LY75, LYPLA1, MACF1, MAP1A, MAP1B, MAP2, MAP4K4, MAPK8IP2, MARCKS, MARF1, MAT2A, MBP, MCAM, MCF2, MCF2L, MCMDC2, MDC1, MDM4, MDN1,
MED18, MEI4, MEST, MFSD1, MGA, MIA, MIA2, MIER2, MIF, MIF4GD, MIP, MITF, MLH3, MME, MOBP, MOCOS, MOK, MORC1, MOV10, MPG, MPIG6B, MRAS, MS4A2, MSLN, MSN,
MSRB2, MTA2, MTHFD1L, MTHFR, MTMR12, MTNR1B, MTPN, MTSS1, MYADM, MYBL2, MYCN, MYH13, MYH9, MYL12B, MYO10, MYO19, MYOF, MYORG, MYOZ2, MZT1, N4BP3, NAA40, NAAA, NABP1, NABP2,
NANOG, NCAM1, NCAPD2, NCSTN, NDOR1, NDRG1, NDUFAF5, NEDD4, NEFL, NES, NEXMIF, NGFR, NHSL3, NID1, NID2, NINL, NOPCHAP1, NOTCH1, NOTCH4, NOTUM, NPC2, NPEPPS, NPY, NR5A2, NRK,
NRP2, NSD1, NSG2, NTN1, NUCKS1, NUCLEOLIN, NUDT21, NUP88, OC90, ODF2, OGDHL, OGT, OTOP1, OXCT1, P4HB, PABPC1, PATZ1, PAX5, PCDHGB4, PCED1B, PCOLCE2, PCYT1B, PDE1B, PDE4D, PDGFA,
PDGFC, PDHA1, PDIA3, PDIA4, PEBP1, PFAS, PFKFB3, PFKP, PGAM1, PGAP1, PGAP6, PGC, PGD, PGK1, PGRMC1, PHAF1, PHLDB1, PIAS2, PIGQ, PIP4P2, PKIB, PKP4, PLA2G4E, PLAG1, PLCD4,
PLEC, PLEKHA7, PLEKHG2, PLEKHG5, PLET1, PLIN3, PLP2, PLS3, PLSCR2, PLTP, PLXNB2, PNPLA8, POF1B, POU5F1, PPP1R15B, PPP2R5C, PRAG1, PRCP, PRDM14, PRDX2, PRELID1, PRICKLE2, PRKCSH, PRRC1, PRRC2C,
PRSS35, PSAP, PSAT1, PTBP3, PTCH1, PTCH2, PTMA, PTMS, R3HDM1, RAB11B, RAB5B, RAD9A, RANBP2, RAP1GAP2, RASGEF1A, RASGRP1, RAVER1, RBBP5, RBFOX2, RBIS, RBM14, RBM14-RBM4, RBM47, RENBP, RFX2,
RHOA, RIGI, RLIM, RNF125, RNF213, ROR1, RPAP1, RPL12, RPL18, RPL28, RPL32, RPL36, RPL39, RPL5, RPL8, RPLP1, RPLP2, RPS10, RPS13, RPS15, RPS27A, RPS28, RPS6KA6, RPS6KL1, RRAGD,
RREB1, RRM2, RSAD2, RTEL1, RTL1, RTN4, RTP2, S100A11, S1PR1, SACK1B, SALL3, SAMD9L, SARS1, SBK1, SCARB2, SCGB3A1, SCPEP1, SDC4, SEC16A, SEC61G, SEMA4B, SEPTIN9, SERINC5, SERPINE2, SET,
SETD5, SETDB1, SF1, SFMBT2, SFPQ, SFRP1, SFXN3, SGIP1, SGK1, SH2D4B, SH3GL2, SIRPA, SLC12A6, SLC12A7, SLC12A8, SLC15A1, SLC16A9, SLC17A9, SLC1A4, SLC20A1, SLC25A13, SLC25A36, SLC27A2, SLC28A1, SLC2A3,
SLC30A2, SLC31A1, SLC35E2B, SLC35F2, SLC38A1, SLC38A2, SLC38A7, SLC39A10, SLC3A2, SLC40A1, SLC41A1, SLC44A1, SLC6A6, SLC6A7, SLC75A1, SLC7A1, SLC7A11, SLC7A3, SLC8B1, SLCO1C1, SLCO4A1, SLCO4C1, SLCO5A1, SLF2, SLIT2,
SLITRK5, SMCR8, SMS, SNX10, SOD1, SOD2, SOX11, SOX2, SOX21, SPAG1, SPARC, SPC24, SPIC, SPP1, SPTAN1, SPTBN1, SPTBN2, SREBF2, SRGAP2, SRRM1, SRRM2, SRRM4, SRRT, ST14, ST3GAL3,
STK38, STMN1, STMN2, STRADA, STT3A, SULF1, SUN1, SUSD2, SVIL, SYNGR3, TACC2, TADA3, TAF15, TAF1D, TAGLN3, TAOK2, TAPBP, TBC1D13, TBC1D24, TBC1D9, TBK1, TBL1XR1, TBX3, TCF20, TCF7L1,
TCL1A, TCOF1, TEAD1, TEAD4, TECR, TENM1, TENM4, TESK2, TET1, TEX264, TFAP2C, TFCP2L1, TFEB, TFRC, TGFBR1, TGIF1, THBS2, THRAP3, TIGAR, TIMP1, TKT, TLE3, TM9SF4, TMC6, TMC8,
TMEM131L, TMEM144, TMEM47, TOM1L1, TOMM34, TOR4A, TP53, TP53I11, TPI1, TPM3, TPP1, TPP2, TRIM15, TRIM2, TRIM25, TRIM36, TRIM47, TRIML1, TRPM1, TRPM7, TRPS1, TSC2, TSKU, TSPAN14, TSPAN31,
TSPAN7, TSTD2, TTC28, TTLL4, TTYH1, TTYH2, TUBA1A, TUBA1B, TUBA1C, TUBB, TUBB3, TUG1, TYRO3, UAP1L1, UBA1, UBAP2L, UBR5, UCP2, UHRF1, ULK1, UPF1, URB2, USP10, USP28, USP46,
USP54, UTRN, VANGL1, VBP1, VCAN, VDAC1, VIM, VPS26A, VRK1, VSTM5, WASF3, WASHC2C, WBP2, WDFY3, WDHD1, WDR36, WDR5, WDR62, WDR89, WFDC2, WIZ, WNT3, XRN2, YBX3, YES1,
YWHAE, YWHAG, YWHAZ, ZBTB7A, ZC3HAV1, ZDBF2, ZFP42, ZFP57, ZFYVE26, ZIC2, ZMAT4, ZNF263, ZNF280C, ZNF296, ZNF462, ZNF48, ZNF518B, ZNF521, ZNF655, ZNF697, ZNF7, ZNF710, ZNFX1, ZNRF2, ZSCAN10,
ZSWIM1, ZYG11A

Decreased expression (713):
AARD ABHD3 ABHD8 ACADVL ACAP1 ACAT1 ACP1 ACP5 ACTN3 ACTR6 ADA ADAD2 ADCY2 ADGRA2 ADH4 ADORA2B AFAP1L1 AGMAT AGPAT3 AIF1L AIRE AK3 AK7 AKAP7 AKR1B1
AKR1E2 ALKBH3 ALOX5AP ALS2CL AMDHD1 AMFR ANKRD22 ANXA3 ANXA5 APIP APLF APOM APOO ARF3 ARFGEF3 ARG2 ARHGDIB ARHGEF26 ARL4D ARL6 ARL6IP4 AS3MT ASB3 ASL ASZ1
ATF5 ATG3 ATG4A AURKAIP1 AURKC AVPI1 BAD BAP1 BBS5 BBS9 BBX BCAM BCAP29 BCAR3 BCKDHA BEND4 BIK BIN1 BIN2 BLVRA BLVRB BMI1 BOK BORCS5 BPGM
BPHL BST2 BUD23 C11orf16 C1orf210 C5orf63 C8orf58 C9orf72 C9orf85 CA2 CA3 CA4 CACNA1S CACNG6 CACNG7 CALCOCO2 CALD1 CALM1 CALML4 CAMKK1 CAND1 CAPG CAPN10 CAPN7 CASP6
CASQ1 CATSPERZ CBR1 CBR4 CBY1 CCDC126 CCDC152 CCDC28A CCL25 CCN2 CCNE1 CCPG1 CCS CCSER1 CD37 CDC42EP3 CDK5RAP3 CDKN3 CDX2 CELA2A CENPK CENPS CEP44 CFAP68 CFDP1
CGRRF1 CHCHD6 CHD7 CHRM3 CHUK CIAO2A CILP2 CLDN3 CLDN9 CLGN CLMB CLSTN3 CMIP CMSS1 CNEP1R1 CNN1 CNTFR COG6 COG7 COMMD3 COPRS COPS3 COQ7 COQ8A CORO1A
CPB2 CPN1 CPT2 CRCT1 CRY1 CRYGC CRYL1 CSRNP1 CTHRC1 CTNNB1 CTPS2 CTSF CUTC CYP26A1 CYP26C1 DCBLD1 DCC DCDC2C DDC DDIT4 DDIT4L DDX4 DDX52 DECR1 DEPDC7
DES DESI1 DGKZ DHRS1 DHRS3 DHX32 DHX33 DIPK1A DLEU7 DMRT1 DNAJB11 DNAJB2 DNAJC12 DNAJC3 DNMT3A DOK2 DPPA4 DRC9 DSC2 DSCC1 DUSP4 DUSP6 DUSP9 DYNLT2 DYRK3
EBF1 ECHDC1 ECSCR EGLN3 EHD4 EIF2B3 ELAVL1 EMILIN1 ENO3 ENPP3 EPCAM EPHA2 EPX ERCC4 ERF ESF1 ETF1 ETFBKMT ETHE1 ETV1 ETV4 EXOC6 EXOSC7 EXT2 EZHIP
FAM124A FAM178B FAM216A FAM76A FBXO9 FCGRT FDX2 FEZ1 FGF19 FITM1 FKBP10 FKBP6 FLYWCH1 FLYWCH2 FMR1NB FOLR1 FOXP1 FSD1 FUCA1 FXN FZD2 GABRA1 GALE GALM GALNT6
GATA6 GBA2 GCHFR GFRA1 GGH GINM1 GLMN GLOD4 GLRX2 GLS2 GLTP GLUD1 GMDS GMFG GMPPA GMPR GNG10 GNG2 GNMT GNPDA2 GOT1L1 GPAT2 GPCPD1 GPM6A GPM6B
GPR180 GPX7 GPX8 GREB1L GRIFIN GSDMD GTSF1 GUCA1A GUSB HACD2 HAGH HAUS1 HAUS7 HBP1 HDAC8 HDC HDGFL1 HEBP2 HERPUD1 HEXIM1 HEXIM2 HILPDA HINT2 HJV HMGCL
HMOX2 HORMAD1 HOXA1 HOXA10 HOXA2 HOXA4 HOXA5 HOXA7 HOXB1 HOXB2 HOXB4 HOXB5 HOXB6 HOXB7 HPCA HPN HSDL2 HSF2BP HSPA1A HSPA4 ID1 ID2 ID3 IFI35 IFNGR1
IFT74 IFT81 IFTAP IGF2BP3 IGFBP3 IL11RA IL33 IMMP1L IMPDH1 INPP4B IRAG2 IRF2BPL ITGA3 ITGB1BP1 JTB KANK4 KDM2B KHK KHSRP KIF3A KLHDC2 KLHL27 KLK8 KRT18 KRT8
KYAT3 LANCL1 LDLRAP1 LGALS4 LIMCH1 LIPH LLGL2 LMBR1L LMNA LMO4 LMX1A LOC107985101 LONP2 LRP11 LRP2 LRRC59 LY6K LYSMD2 M1AP MAEL MAJIN MAP10 MAP3K3 MAPK13 MARVELD1
MBIP MCAT MCL1 MCRIP2 ME2 MECR MEIOB MEIOC MEIS2 METRN METTL26 METTL27 MFNG MGAT4A MGAT4D MGLL MGMT MGST1 MMD MMP9 MOB2 MOCS2 MPZL1 MRPL3 MRPL46
MRPL47 MSX1 MTARC2 MTFR1L MTHFS MTMR14 MTRF1 MTUS2 MTX2 MXD4 MYO1F NCMAP NGLY1 NHEJ1 NMI NMRAL1 NOSTRIN NPR1 NRIP1 NRN1L NT5C3B NT5E NUDT4 NUDT9 NUP62CL
NXN OBSL1 OCLN OOEP OPRL1 P3H4 P4HA2 PBX1 PCLAF PDGFRL PDK3 PDLIM2 PDLIM3 PEA15 PECR PEG10 PEX5L PEX7 PGCKA1 PGLS PHYH PIM1 PINK1 PITX2 PIWIL2
PJA1 PKDCC PKIG PKP2 PKP3 PLA2G10 PLA2G12A PLA2G12B PLA2G1B PLAAT3 PLAC9 PLCG2 PLD4 PLEKHB1 PLGRKT PLIN2 PLIN5 PLK3 PLK5 PLPP7 PLVAP PMAIP1 PMP22 PNMA5 PNPO
POLR2M POLR3H POLR3K PON2 PORCN POU3F1 PPM1A PPM1N PPTC7 PRKCQ PRKRA PRMT2 PRRT3 PRSS50 PRTG PRXL2B PRXL2C PSIP1 PSMA8 PSMB10 PSMD3 PSME2 PSMG2 PSTK PSTPIP1
PTGES PTPMT1 PTPN1 PTPRU PTTG1 PYCR3 QNG1 RAB13 RAB3D RAB3IP RAB40C RAD9B RALA RAMP3 RAP1A RARB RASIP1 RASL11A RBMS1 RBP4 RCHY1 RCN2 REC114 REXO2 RFC4
RGS10 RHCE RHEBL1 RHOBTB1 RHOC RIDA RILPL2 RIOK2 RLBP1 RLN3 RNF103 RNF128 RNF17 RPA1 RPL3L RPP40 RPS6KA4 RPUSD3 RRAS2 SAC3D1 SAMD10 SARAF SCAMP1 SCCPDH SCOC
SCRN2 SDHAF3 SDR39U1 SEC11C SELENOS SEPHS2 SERBP1 SERINC2 SERPINF1 SERPINH1 SESN1 SFRP5 SGCE SH3GLB1 SHCBP1 SIGIRR SKAP2 SLAMF9 SLC16A13 SLC16A2 SLC25A12 SLC25A15 SLC25A31 SLC35B2 SLC35E3
SLC35F5 SLC35G2 SLC44A4 SLC4A5 SLC6A16 SMARCA5 SMIM14 SMIM36 SMPDL3B SMTNL1 SMYD2 SMYD3 SMYD4 SNAI3 SNTA1 SNUPN SNX24 SOHLH2 SPATA24 SPC25 SPESP1 SPRY4 SPTBN4 SPZ1 SRMS
SSBP3 STARD7 STAT6 STEAP1 STEAP2 STEAP3 STK31 STRA6 STRA8 STX7 SULT4A1 SULT6B1 SVBP SYCE1 SYCP3 SYNGR1 SYS1 TAF13 TAF7L TBC1D12 TBC1D7 TBXA2R TCF7L2 TCFL5 TCHH
TEAD2 TERB2 TEX101 TEX11 TEX12 TFPI TGM1 THAP11 THBS1 THNSL2 THOC3 TIMM21 TINAGL1 TIPARP TKTL1 TLE6 TM4SF5 TMEM106C TMEM107 TMEM119 TMEM120B TMEM125 TMEM141 TMEM185A TMEM205
TMEM229B TMEM254 TMEM37 TMEM41A TMEM45A TMEM50A TMEM59L TMEM70 TMEM72 TMEM88 TMEM9B TMTC1 TNFRSF19 TOR2A TPMT TRABD TRADD TRAPPC2 TRIM44 TRIM75 TSGA10IP TSNAX TSPAN4 TSPO TVP23B
TXNDC5 TYW5 UAP1 UBE2J1 UBE2T UBE3C UBTFL1 UCMA UFSP2 UNC50 UNG USO1 VAMP8 VARS1 VCPKMT VILL VPS29 VPS36 VSIG2 VWA3B WASHC3 WDR26 WDR54 WFIKKN1 XBP1
YAF2 ZBTB32 ZCCHC17 ZMIZ1 ZMYM3 ZNF23 ZNF423 ZNF454 ZNF618 ZNG1A ZNHIT3 ZPR1 ZSWIM7
